# LJP006 SKBR3 3H-GSK-1059615-3.33

Organism: Homo sapiens
Source: Enrichr library LINCS L1000 Chem Pert
Set type: genes differentially expressed after treatment with a drug or compound
Resource: https://clue.io/

Up-regulated or higher (39):
ANKRD10, AQP9, ARG1, BASP1, BIRC3, BTG1, CCL20, CITED2, CLEC11A, CPM, CRABP2, CTH, DDIT4, DDX3Y, EIF1AY, ENPP2, FLG, GATA3, GDF15, HAL, HTATIP2, IL1R2, KDM5D, MYOF, NEFL,
NELL2, PLPP3, RPS4Y1, SAT1, SCGB2A2, SLC39A6, SLC5A3, SOD2, TBX2, TFAP2A, TNIP1, TSC22D3, WDR45, WNT5A

Down-regulated or lower (33):
ARF6, CEACAM6, HBEGF, HS3ST1, EIF2S3, MSMO1, XIST, ANXA3, TSPAN13, CEACAM5, ALOX5, CKLF, SFTPB, THBS1, WASF1, MALL, PRKCB, REG1A, PRSS2, FHL2, ARPP19, ABAT, KRT13, MN1, PIP,
LYZ, CCN1, EIF5A, GLS, KRT4, SERPINE2, LCN2, TACC1
